Organism: Homo sapiens
Source: Enrichr library LINCS L1000 Chem Pert
Set type: genes differentially expressed after treatment with a drug or compound
Resource: https://clue.io/

Up-regulated or higher (61):
- AAK1 (AP2 associated kinase 1)
- ABHD6 (abhydrolase domain containing 6, acylglycerol lipase)
- ADGRG1 (adhesion G protein-coupled receptor G1)
- AGPAT5 (1-acylglycerol-3-phosphate O-acyltransferase 5)
- APMAP (adipocyte plasma membrane associated protein)
- ARHGAP12 (Rho GTPase activating protein 12)
- ATP1B1 (ATPase Na+/K+ transporting subunit beta 1)
- ATP2C1 (ATPase secretory pathway Ca2+ transporting 1)
- BAG3 (BAG cochaperone 3)
- C2CD5 (C2 calcium dependent domain containing 5)
- CCDC6 (coiled-coil domain containing 6)
- CCND2 (cyclin D2)
- CDC14B (cell division cycle 14B)
- CES2 (carboxylesterase 2)
- CHM (CHM Rab escort protein)
- COPS8 (COP9 signalosome subunit 8)
- CRTAP (cartilage associated protein)
- CTNNAL1 (catenin alpha like 1)
- CXCR4 (C-X-C motif chemokine receptor 4)
- FOXI1 (forkhead box I1)
- GCLC (glutamate-cysteine ligase catalytic subunit)
- GMPPA (GDP-mannose pyrophosphorylase A)
- HEXIM1 (HEXIM P-TEFb complex subunit 1)
- HNRNPH2 (heterogeneous nuclear ribonucleoprotein H2)
- HUS1 (HUS1 checkpoint clamp component)
- HYAL4 (hyaluronidase 4)
- IGHM (immunoglobulin heavy constant mu)
- IL22RA1 (interleukin 22 receptor subunit alpha 1)
- INTS9 (integrator complex subunit 9)
- INVS (inversin)
- ITCH (itchy E3 ubiquitin protein ligase)
- KERA (keratocan)
- LOC100170939
- LRPAP1 (LDL receptor related protein associated protein 1)
- MAPKBP1 (mitogen-activated protein kinase binding protein 1)
- METTL4 (methyltransferase 4, N6-adenosine)
- MSX1 (msh homeobox 1)
- NALF2 (NALCN channel auxiliary factor 2)
- NFKBIE (NFKB inhibitor epsilon)
- NQO2 (N-ribosyldihydronicotinamide:quinone dehydrogenase 2)
- OR10J1 (olfactory receptor family 10 subfamily J member 1)
- PAIP1 (poly(A) binding protein interacting protein 1)
- PDLIM4 (PDZ and LIM domain 4)
- PGAM1 (phosphoglycerate mutase 1)
- PLEKHH3 (pleckstrin homology, MyTH4 and FERM domain containing H3)
- PMS2P5 (PMS1 homolog 2, mismatch repair system component pseudogene 5)
- PPP2R5B (protein phosphatase 2 regulatory subunit B'beta)
- PTMA (prothymosin alpha)
- RPAP1 (RNA polymerase II associated protein 1)
- SERPINA6 (serpin family A member 6)
- SRCAP (Snf2 related CREBBP activator protein)
- ST6GAL1 (ST6 beta-galactoside alpha-2,6-sialyltransferase 1)
- TGM1 (transglutaminase 1)
- TGM2 (transglutaminase 2)
- TJAP1 (tight junction associated protein 1)
- TNFAIP8 (TNF alpha induced protein 8)
- TP53AIP1 (tumor protein p53 regulated apoptosis inducing protein 1)
- TRPM3 (transient receptor potential cation channel subfamily M member 3)
- TXNRD1 (thioredoxin reductase 1)
- XK (X-linked Kx blood group antigen, Kell and VPS13A binding protein)
- YRDC (yrdC N6-threonylcarbamoyltransferase domain containing)

Down-regulated or lower (42):
- ACAA2 (acetyl-CoA acyltransferase 2)
- ADAM17 (ADAM metallopeptidase domain 17)
- ADCK2 (aarF domain containing kinase 2)
- APEH (acylaminoacyl-peptide hydrolase)
- AURKA (aurora kinase A)
- BCAT1 (branched chain amino acid transaminase 1)
- BCL2 (BCL2 apoptosis regulator)
- BCR (BCR activator of RhoGEF and GTPase)
- BMAL1 (basic helix-loop-helix ARNT like 1)
- BPESC1 (blepharophimosis, epicanthus inversus and ptosis candidate 1)
- BRAP (BRCA1 associated protein)
- CALM1 (calmodulin 1)
- CASP10 (caspase 10)
- CCL18 (C-C motif chemokine ligand 18)
- CEP135 (centrosomal protein 135)
- CEP83 (centrosomal protein 83)
- CIB2 (calcium and integrin binding family member 2)
- CLDN7 (claudin 7)
- COPZ1 (coat protein complex I subunit zeta 1)
- CREBZF (CREB/ATF bZIP transcription factor)
- CTRB2 (chymotrypsinogen B2)
- DLEC1 (DLEC1 cilia and flagella associated protein)
- DPY19L2P2 (DPY19L2 pseudogene 2)
- DPYD (dihydropyrimidine dehydrogenase)
- GYG2 (glycogenin 2)
- HEATR1 (HEAT repeat containing 1)
- HNRNPL (heterogeneous nuclear ribonucleoprotein L)
- HTRA2 (HtrA serine peptidase 2)
- NFX1 (nuclear transcription factor, X-box binding 1)
- POLR1HASP (POLR1H antisense, pseudogene)
- ZNF783 (zinc finger protein 783)
- ZNF821 (zinc finger protein 821)
- ZNF839 (zinc finger protein 839)
- ZNF84 (zinc finger protein 84)
- ZNHIT2 (zinc finger HIT-type containing 2)
- ZP2 (zona pellucida glycoprotein 2)
- ZPBP (zona pellucida binding protein)
- ZRSR2 (zinc finger CCCH-type, RNA binding motif and serine/arginine rich 2)
- ZSCAN12 (zinc finger and SCAN domain containing 12)
- ZSCAN16 (zinc finger and SCAN domain containing 16)
- ZYX (zyxin)
- ZZEF1 (zinc finger ZZ-type and EF-hand domain containing 1)

Gene set: CPC003 HCC515 24H-rhizocarpic acid-10.0
